Gene list: Harringtonine-23 mg/kg in Saline-Rat-Bone marrow-5d
Species: Rattus norvegicus
Database: Enrichr library DrugMatrix
Set type: genes differentially expressed in rat or human cells and tissues after a compound
Resource: https://ntp.niehs.nih.gov/drugmatrix/

Up-regulated or higher (300):
Acp5 Acta1 Adora3 Adsl Auh Ahcy Akt1 Anapc5 Ankrd13c Anp32e Arf4 Arhgap18 Arl2bp Arl6ip5 Arl8b Atp1b1 Atp5f1a Atp5f1c Atp5f1d Atp5mc1 Atp5mc3 Atp5po Atp6ap2 B3GNT1 Bnip3l
Btf3 Bzw2 C1qbp C2 Ca2 Canx Cavin2 Cbln2 Ccdc92 Ccl2 Cd48 Cd63 Cd74 Cdca4 Cdh1 Cdv3l1 Cfl1 Chchd3 Cisd1 Cltc Clu Col1a1 Col4a1 Col6a1 Col6a3
Copb2 Cops4 Cops6 Cox7b Cr1l Creld2 Csrp1 Cstb Ctbp1 Ctla2a Ctse Cul3 Cxcl10 Cxcl12 Cxcl9 Cycs Diaph1 Dnajc8 Dnajc9 Dnmt1 Dnpep Eef1b2 Eef1g Eif2s1 Eif5
Emc10 Esd F5 Fads1 Fbl Fbxw5 Fermt3 Fgf9 Fgl2 Fhl1 Flna Fth1 Gars1 Gatad1 Gja1 Glod5 Glul Gp5 Gpnmb Gspt1 H2ax Haus4 HIAT1 Hmgb1 Hmgn1
Hnrnpa1 Hnrnpk Hnrnpm Hprt1 Hspa5 Hspa8 Hspe1 Igfbp5 Il2rg Ilk Immt Irf7 Itgb1 Itpa Kars1 Pnp Lamtor2 Lcp2 Ldha Ldhal1 Lgals3bp Lgalsl LOC100910973 LOC120102456 LOC690109
Lsm14a Lsm5 Lum Lyl1 Macroh2a1 Manf Mdh2 Memo1 Mgmt Mgp Mier1 Mif Minpp1 Mki67 Mmp2 Mogs Mrpl17 Mrpl53 Mrps7 Mrto4 Mthfd2 Mxd4 Myh9 Myl11 Ndufa3
Ndufa5 Ndufb5 Nedd4 Nfe2 Nipsnap3a Nme2 Nop58 Npm1 Npy Nsun2 Nup107 Nup210 Ola1 P2rx1 Pacc1 Park7 Pcbp1 Pcolce Pdia3 Pdlim1 Pgap6 Phb2 Popdc2 Ppfibp1 Ppif
Prdx1 Prim1 Prps1 Psma4 Psma5 Psma6 Psmb4 Psmb7 Psmb9 Psmc1 Psme1 Psme2 Ptcd3 Ptdss1 Ptpn11 Rab11a Rab5if Rack1 Rad23b Ran Rasa3 Rbbp7 Rbis Rbm10 Rbm39
Rbm8a Rbpms2 Rexo2 RGD1561181 RGD1563521 RGD1565157 Rnasek Rpl10 Rpl10a Rpl12 Rpl23 Rpl32 Rpl39 Rpl6 Rps10 Rps11 Rps15 Rps19 Rps20 Rps6 Rps8 Rpsa Rsl1d1 RT1-Da Samd9
Sdcbp Sdf4 Sec11a Selenof Selp Septin5 Serbp1 Serpinb2 Serping1 Sf3b2 Sf3b3 Sh3bgrl3 Shmt2 Skap2 Slc25a3 Slc40a1 Snrnp27 Snrpb Snrpel1 Snw1 Snx5 Sod1 Sod2 Son Sparc
Spcs3 Spp1 Ssr2 Stard7 Stmn1 Stt3b Sub1 Tagln2 Tardbp Tceal8 Tcp1 Tfrc Tln1 Tmed2 Tmed7 Tmed9 Tmem147 Tmem14c Tnc Tomm22 Tpm2 Tpm4 Trappc13 Trim27 Trim28
Tsc22d1 Tsc22d4 Tspan3 Ttyh3 Tuba1b Tubb4b Tubb5 Txn1 Uba2 Ube2j2 Uhrf2 Uqcrc2 Uqcrh Usp14 Vdac2 Vdac3 Vwf Wbp2 Wdr1 Xpo1 Ybx3 Ywhah Zc3h15-ps3 Zfp36l1 Zfp36l2

Down-regulated or lower (300):
Abcb10, Abhd14b, Abtb2, Acyp1, Adam10, Adora1, Adra1b, Adra1d, Adra2b, Akap4, Alad, Alox15, Alox5ap, Alpk3, Amfr, Anapc15, Anxa1, Ap1s2, Apeh, Apoa1, Apobec1, Araf, ARD1, Arf5, Arhgap8,
Arhgdib, Arl4a, Arl5c, Arrdc1, Asic3, Tat, Atosb, Atp1a3, Baat, Bach1, Banf1, Bcas2, Bloc1s2, Brd2, Btg2, C3, C5ar1, Cabp7, Capg, Capn15, Capn9, Ccdc174, Ccng1, Ccr5, Cd320,
Cd37, Cd53, Cdkn3, Cdr2, Ceacam1, Chrna1, Chst10, Cish, Cmtm7, Cndp1, Coa5, Col9a2, Cotl1, Coxfa4l3, Cpne3, Creg1, Crmp1, Ctdsp1, Cyb5a, Cyp1a1, Cyp1b1, Cyp2c22, Dapk1, Deaf1, Dennd4b,
Dhrs1, Dhrs11, Dohh, Dpf1, Dusp14, Dusp2, Ebf1, Efnb3, Emc6, Exoc3l4, Faap24, Fbxo9, Fcna, Fcnb, Fmnl1, Folr1, Foxa3, Foxm1, Furin, G6pd, Gadd45a, Gatad2b, Gda, Gfra3, Ghdc,
Git2, Gldc, Gna15, Gpcpd1, Grik5, Grm7, Gss, Gsta2, Gypc, Haao, Hal, Hck, Hemgn, Hipk1, Hmgb2, Hopx, Hp, Hpn, Hrk, Ibsp, Ifit1, Il16, Il2rb, Inpp5f, Iqgap3,
Isca1, Isca2, Jchain, Jkamp, Jun, Katnbl1, Kcna2, Khk, Kmt2b, Lamtor1, Laptm5, Lcn2, Lcp1, Lgals3, Lig4, Limd2, LOC366772, Lrba, Lrg1, Lsp1, Ltb4r, Lyz2, Maf1, Mag, Map2k5,
Map4k2, Mat2b, Mbd3, Mcpt1, Mecp2, Mgat1, Mgat3, Mkrn1, Mmgt2, Mob2, Mov10, Mpp1, Mpst, Mrps5, Msrb1, Musk, Mxd3, Myo1g, Ncoa3, Neu2, Nipsnap1, Nkg7, Nlgn2, Nptxr, Nrbp1,
Numb, Nxt1, Or7a38e, Orm1, Ostf1, Otud3, P2rx2, P2rx7, Pabir1, Padi3, Papss1, Pcmtd2, Pcna, Pcsk7, Pfkl, Pglyrp1, Phospho1, Pik3cd, Pilrb2l2, Pip5k1c, Pitpnm1, Pkd2, Pklr, Plac8, Plat,
Plbd1, Polr2i, Pom121, Ppm1f, Ppp1ca, Ppp1cc, Ppp1r18, Ppp1r9b, Ppp4r3a, Prdx2, Prelid1, Prf1, Prg2, Prkag1, Prph, Prpsap2, Psmd13, Ptafr, Pth2r, Ptpn18, Ptpn7, Pts, Puf60, Pycard, Rab4b,
Rabl6, Rai14, Rapsn, Rgr, Rhoc, Rhog, Rmnd5a, Rnaset2, Rnpep, Rps3a, Rrp7a, S100a4, S100a9, S100b, Sars1, Scn4a, Sdf2l1, Serp1, Serpina3m, Sert1, Setd1a, Slc14a1, Slc4a1, Slc6a11, Slc6a18,
Slc7a7, Slk, Slpi, Smad5, Smco4, Sms, Snx3, Spc24, Srgn, Srrm2, Srsf5, Stk10, Stmp1, Stx1b, Syk, Taldo1, Tcp11l2, Thpol1, Tmcc2, Tmem256, Tmem86a, Tmpo, Tnf, Tnfsf12, Tp53,
Tprg1l, Tpsb2, Tpt1, Trak2, Tram1, Tspan8, Tyrobp, Ube2b, Ubqln4, Ucp2, Urah, Usp2, Usp3, Usp7, Vim, Vipr1, Vom2r40, Vps51, Vsir, Xpo7, Ypel3, Ypel4, Ywhag, Zfp787, Zranb3
